Organism: Homo sapiens
Source: Harmonizome dataset Tahoe Therapeutics Tahoe 100M Perturbation Atlas
Set type: drug perturbation
Association: gene-drug perturbation associations by differential expression of gene following drug perturbation
Measurement: gene expression by RNA-seq

Increased expression (100):
- DCBLD2 (discoidin, CUB and LCCL domain containing 2)
- TRIO (trio Rho guanine nucleotide exchange factor)
- CDH13 (cadherin 13)
- AHNAK (AHNAK nucleoprotein)
- HSP90AB1 (heat shock protein 90 alpha family class B member 1)
- FLNA (filamin A)
- PODXL (podocalyxin like)
- FLNB (filamin B)
- MYH9 (myosin heavy chain 9)
- PALM2AKAP2 (PALM2 and AKAP2 fusion)
- AKAP12 (A-kinase anchoring protein 12)
- PLOD2 (procollagen-lysine,2-oxoglutarate 5-dioxygenase 2)
- ABL2 (ABL proto-oncogene 2, non-receptor tyrosine kinase)
- CD44 (CD44 molecule (IN blood group))
- COL5A1 (collagen type V alpha 1 chain)
- SPTBN1 (spectrin beta, non-erythrocytic 1)
- PBX3 (PBX homeobox 3)
- ASPH (aspartate beta-hydroxylase)
- MAP1B (microtubule associated protein 1B)
- FSTL1 (follistatin like 1)
- SEPTIN9 (septin 9)
- HDAC9 (histone deacetylase 9)
- TPM3 (tropomyosin 3)
- CENPF (centromere protein F)
- NAV1 (neuron navigator 1)
- LOC112694756 (uncharaterized LOC112694756)
- FNDC3B (fibronectin type III domain containing 3B)
- EEF2 (eukaryotic translation elongation factor 2)
- EGFR (epidermal growth factor receptor)
- PLEC (plectin)
- HSP90AA1 (heat shock protein 90 alpha family class A member 1)
- PTPN14 (protein tyrosine phosphatase non-receptor type 14)
- ANXA2 (annexin A2)
- ABCA1 (ATP binding cassette subfamily A member 1)
- MSN (moesin)
- MACF1 (microtubule actin crosslinking factor 1)
- SLC39A11 (solute carrier family 39 member 11)
- EFNA5 (ephrin A5)
- SPTAN1 (spectrin alpha, non-erythrocytic 1)
- HNRNPA2B1 (heterogeneous nuclear ribonucleoprotein A2/B1)
- ITGA3 (integrin subunit alpha 3)
- ANKRD11 (ankyrin repeat domain 11)
- BHLHE40 (basic helix-loop-helix family member e40)
- UAP1 (UDP-N-acetylglucosamine pyrophosphorylase 1)
- CTNNA1 (catenin alpha 1)
- SIPA1L3 (signal induced proliferation associated 1 like 3)
- POTEF (POTE ankyrin domain family member F)
- MYOF (myoferlin)
- LAMC1 (laminin subunit gamma 1)
- DSPP (dentin sialophosphoprotein)
- ERBIN (erbb2 interacting protein)
- HIVEP2 (HIVEP zinc finger 2)
- ELL2 (elongation factor for RNA polymerase II 2)
- RUNX1 (RUNX family transcription factor 1)
- TEAD1 (TEA domain transcription factor 1)
- COPA (coat protein complex I subunit alpha)
- KCNMA1 (potassium calcium-activated channel subfamily M alpha 1)
- RHOBTB3 (Rho related BTB domain containing 3)
- ITGA2 (integrin subunit alpha 2)
- LNPEP (leucyl and cystinyl aminopeptidase)
- APP (amyloid beta precursor protein)
- MB21D2 (Mab-21 domain containing 2)
- ERRFI1 (ERBB receptor feedback inhibitor 1)
- EIF4G2 (eukaryotic translation initiation factor 4 gamma 2)
- IQGAP1 (IQ motif containing GTPase activating protein 1)
- AGAP1 (ArfGAP with GTPase domain, ankyrin repeat and PH domain 1)
- NDRG1 (N-myc downstream regulated 1)
- HSPD1 (heat shock protein family D (Hsp60) member 1)
- P4HB (prolyl 4-hydroxylase subunit beta)
- AHNAK2 (AHNAK nucleoprotein 2)
- DLG1 (discs large MAGUK scaffold protein 1)
- DOCK5 (dedicator of cytokinesis 5)
- YWHAZ (tyrosine 3-monooxygenase/tryptophan 5-monooxygenase activation protein zeta)
- L1CAM (L1 cell adhesion molecule)
- ANO6 (anoctamin 6)
- SHB (SH2 domain containing adaptor protein B)
- ADAM9 (ADAM metallopeptidase domain 9)
- KLF7 (KLF transcription factor 7)
- MKI67 (marker of proliferation Ki-67)
- DCLK2 (doublecortin like kinase 2)
- BCL2L1 (BCL2 like 1)
- ITPR3 (inositol 1,4,5-trisphosphate receptor type 3)
- STAT3 (signal transducer and activator of transcription 3)
- DNMBP (dynamin binding protein)
- PFKP (phosphofructokinase, platelet)
- RPS6KA2 (ribosomal protein S6 kinase A2)
- DGKG (diacylglycerol kinase gamma)
- HIVEP3 (HIVEP zinc finger 3)
- VCL (vinculin)
- ZSWIM6 (zinc finger SWIM-type containing 6)
- LDHA (lactate dehydrogenase A)
- ACER3 (alkaline ceramidase 3)
- SEPTIN7 (septin 7)
- NOTCH2 (notch receptor 2)
- KPNA4 (karyopherin subunit alpha 4)
- KIAA1549L (KIAA1549 like)
- ZMIZ1 (zinc finger MIZ-type containing 1)
- NCOR2 (nuclear receptor corepressor 2)
- PRKAG2 (protein kinase AMP-activated non-catalytic subunit gamma 2)
- DPYSL2 (dihydropyrimidinase like 2)

Decreased expression (100):
TMSB10, VIM, SPARC, FBN1, MT2A, HLA-B, COL8A1, COL1A2, PLAT, ZBTB20, ADAMTS6, SOD2, SERPINE2, PTMA, SCD, MEIS2, SERPINE1, HSPA5, DIRAS3, TPT1, MX2, LOX, IFITM1, FRMD5, PRSS23,
COL5A2, IFIH1, ZC3HAV1, THBS2, B2M, P4HA2, IGFBP3, ARL15, LMNA, RBMS3, GPC6, WARS1, AUTS2, IFIT2, MARCKS, LOXL2, IFITM3, IFI6, RPS3, RPL37A, HNRNPH1, SLC5A3, WSB1, IFI16, ARL4C,
CAVIN1, FTL, JAZF1, NAP1L1, PRRX1, S100A11, SUCNR1, RPS8, PSD3, MYL12A, MRPS6, RPLP2, CCL5, ZFP36L1, HLA-E, ABI3BP, RPL36, RPL35A, COL3A1, ISG15, GULP1, LINGO2, CALM1, RPL28, HLA-C,
GARS1, SEMA5A, RPL31, ANKRD10, EHBP1, FBXL7, COL1A1, PLAUR, UBC, EIF1, SYT1, TPM1, CD63, CSTB, HSPB1, GOLGA2, FGF13, RPS13, SLC38A1, RPS24, PDE4D, RPS27A, VDAC1, RPS19, RPS6KC1

Set: Oleic acid_A-172
Oleic acid perturbation in A-172 cell line (Tahoe Therapeutics)
